# CPC006 THP1 6H-lonidamine-177.6

Organism: Homo sapiens
Source: Enrichr library LINCS L1000 Chem Pert
Set type: genes differentially expressed after treatment with a drug or compound
Resource: https://clue.io/

Up-regulated or higher (91):
ACAT2, ADAM20, ADCY2, ADGRE5, ADH5, AFF1, AGK, ALPK1, ANK1, ANKMY1, ARFGAP1, ARSD, ASB4, ASRGL1, ATP13A1, B3GNT1, BAP1, BTF3P11, C2CD2L, C2CD5, CALCRL, CALHM2, CALU, CBLL1, CCL25,
CD207, CD80, CDH3, CDHR1, CNOT6, CRIPT, CTSE, CYP2E1, DCTD, DICER1, DKFZP434A062, DSN1, DTX2, DUSP11, EAF2, ELAC2, ELP3, EPB41L1, EPOR, ERLIN1, ESR1, GJB3, GTF2H3, H2BC8, HMX1,
HNRNPDL, IDH2, IFNA14, IFT122, IFT74, IGFBP1, IL6ST, ITFG2, ITGA2, ITGA4, JMJD7, KAZN, LETM1, LHCGR, LHPP, LILRA5, LOC100508797, MLEC, MTHFD2, MVB12B, NABP2, NPR2, PIN1P1, PNMA2, PPP2R5D,
PRY, PYGL, RAB11FIP2, RELB, SLC19A4P, SLC25A13, SLC27A3, SRCAP, SYTL2, TCTA, TRIB1, TRIM13, TUBB6, VAMP2, ZNF451, ZWINT

Down-regulated or lower (48):
AAK1 ACSBG1 ADARB1 ADRB3 AGER ARHGAP33 ASIC2 ATP2C1 BAHD1 BICC1 BIRC5 BMP3 CASP6 CD86 CENPS CEP85 CLCNKB COPE DCTN5 DNMT1 DUSP6 EIF4E2 FDFT1 GABRE GNAS
GNRHR HAX1 HBB HCG4B HDLBP HOXA10 HTR5A ITGB5 LAMA2 LAMB4 LPGAT1 NRCAM OAZ2 OPRM1 RENBP RREB1 RRP1B SLC26A1 SLC5A6 TJP1 TMCO1 TMT1A ZNF329
